Organism: Homo sapiens
Source: Harmonizome dataset LINCS L1000 CMAP Signatures of Differentially Expressed Genes for Small Molecules
Set type: small molecule perturbation
Association: gene-small molecule associations by differential expression of gene following small molecule perturbation
Measurement: gene expression by L1000 assay

Increased expression (33):
ALDH1A3, IFI44L, RABGAP1L, HERC5, MCOLN1, RSAD2, IFIT1, RIOK3, PDGFRA, CHI3L1, SMAD3, MARCHF8, NPC1, KLF6, PCOLCE2, MAF, ARID5B, SPP1, PTGIS, SYNM, CRYAB, ID4, JADE2, SERPINE2, COL9A3,
H2AC6, VTCN1, 1060P11.3, GABARAPL1, CYP1B1, CDKN1B, LAMA3, PLCB4

Decreased expression (22):
DDIT4, RGCC, SLC7A1, IL1R2, PPP1R3C, MAT2A, AGR2, SLC7A11, NVL, S100A9, HSPA1A, CEACAM6, CXCL9, CHAC1, TPPP3, CSTA, S100P, JMJD6, CEACAM5, SERPINA1, TMSB15A, KRT81

Gene list: BRD-K94012289_OSI-027_LNCAP_3_h_10_um
